Silenced gene: NELFA
Species: Homo sapiens
Database: CM4AI KOLF21J CRISPRi Gene Perturbation Atlas, Harmonizome

Up-regulated genes (271):
ABCB1, ABHD8, ABTB1, ACSL1, ACSM5, ACSS1, ADAT3, ADGRF5, ADGRG3, ADM, AGER, AJM1, AKAP5, AKR1C2, ALDH3B1, AMIGO3, ANGPTL3, ANKRD10, ANKRD37, ANKRD65, AQP4, ARHGAP15, ARHGAP32, ARL5C, ARL6IP4,
ARRB1, ASAH1, ASXL2, ATOH1, AURKA, AVPR1B, BCL9, BCO2, BMP8B, BRDT, BTN3A1, C19orf73, C1orf141, C20orf144, C22orf15, C2CD4D, C6orf118, CABP7, CANT1, CC2D2B, CCDC42, CCDC87, CCIN, CD274, CD34,
CDADC1, CDK20, CDR2, CEP15, CHLSN, CHRD, CHRND, CIMAP2, CIROP, CLEC4A, CLPTM1, COL15A1, COPS6, COX6B2, CXCR2, CYP26A1, CYP4F22, DCAF4L1, DCDC2, DDTL, DLK2, DNAH12, DPPA3, DUSP8, EIF2S3B,
ENDOD1, EOGT, FAIM2, FAM186A, FAM186B, FAM20A, FAM216B, FAM222B, FAM9C, FFAR4, FGFBP1, FGFR2, FHIP2A, FLT1, FMO2, FNDC1, FPR2, GADL1, GAST, GFY, GLMN, GNG2, GOLGA6C, GRINA, GSTT2,
GYS2, H4C14, HAMP, HLA-DPA1, ID3, IL5, INCA1, IRAG2, ITGBL1, ITIH6, ITK, KAZN, KCNA6, KCNH1, KCNIP3, KCNK7, KLB, KLRG1, KRT15, LAT, LBHD2, LDAH, LMO1, LOC122526780, LOX,
LRRC37A3, LRRC66, LY6S, MAB21L2, MAGEB3, MANEA, MDFIC2, MEIS3, MESP1, METTL3, MFAP5, MGAM2, MLIP, MMAB, MOB1A, MOS, MOV10L1, MSANTD1, MTMR11, MYBL2, MYL5, MYLK2, NANP, NAPSA, NBPF8,
NIPAL4, NOTCH2NLB, NPIPA8, NPIPA9, NR4A3, NRM, NTN5, NXPH4, OAS3, OLIG1, OR4D9, OR52N1, OR56A1, OR6J1, OXT, P2RX3, PAG1, PAX6, PCDH12, PCDHGA9, PCDHGB5, PHKG1, PKP1, PKP3, PLA2G15,
PLA2G2C, PLB1, PLGLB1, PNMA6F, PNPLA1, PON1, POU3F1, POU3F3, POU5F2, PPP1R3C, PRELP, PRSS33, PTGDR, PTGER1, PTGER2, RAG2, RAMACL, RASA4, RASGRF2, RB1, RHOT1, RNF213, RNF224, RNGTT, RSPH4A,
S1PR5, SAA4, SBSN, SCRT2, SDR16C5, SEC14L6, SELP, SGCA, SH2D6, SLC16A3, SLC22A24, SLC25A22, SLC26A4, SLC28A1, SLC29A1, SLC2A5, SLC2A7, SLC39A12, SLC6A20, SMIM45, SPDYE6, SPINK4, ST18, ST6GALNAC1, SULF2,
SULT6B1, SYT5, TAS1R1, TBC1D3L, TBX15, TCAP, TCIM, TESPA1, TEX53, TGM5, TIGD3, TMEM132D, TMEM190, TMEM61, TMPRSS7, TNFRSF18, TNFSF13, TOR3A, TPPP2, TREML1, TRIM10, TRPC5OS, TRPC7, TRPM8, TSC22D3,
TSGA13, TSPAN9, TTC9B, TWIST1, TXNL4B, UBXN10, UCN2, UNC13C, VGLL2, VPS13B, VSIG1, VSTM2A, VWC2L, YIPF5, ZAR1L, ZBP1, ZNF26, ZNF541, ZNF614, ZNF622, ZNF703
